# velnacrine-6651

Organism: Homo sapiens
Source: Harmonizome dataset CMAP Signatures of Differentially Expressed Genes for Small Molecules
Set type: small molecule perturbation
Association: gene-small molecule associations by differential expression of gene following small molecule perturbation
Measurement: gene expression by microarray

Increased expression (98):
- SORBS1 (sorbin and SH3 domain containing 1)
- CRYAB (crystallin alpha B)
- SIRT4 (sirtuin 4)
- NCOR2 (nuclear receptor corepressor 2)
- RNF122 (ring finger protein 122)
- TFDP3 (transcription factor Dp family member 3)
- CD1C (CD1c molecule)
- NEK9 (NIMA related kinase 9)
- ENPEP (glutamyl aminopeptidase)
- DEFA4 (defensin alpha 4)
- TSC22D3 (TSC22 domain family member 3)
- PRELID3A (PRELI domain containing 3A)
- SDHD (succinate dehydrogenase complex subunit D)
- FABP3 (fatty acid binding protein 3)
- FRMPD1 (FERM and PDZ domain containing 1)
- RAPGEF2 (Rap guanine nucleotide exchange factor 2)
- KLRG1 (killer cell lectin like receptor G1)
- RGS11 (regulator of G protein signaling 11)
- SCAND2P (SCAN domain containing 2 pseudogene)
- MAP1A (microtubule associated protein 1A)
- MBL1P (mannose binding lectin 1, pseudogene)
- NIPAL3 (NIPA like domain containing 3)
- OR1D2 (olfactory receptor family 1 subfamily D member 2)
- CSHL1 (chorionic somatomammotropin hormone like 1)
- SYN3 (synapsin III)
- EFCAB11 (EF-hand calcium binding domain 11)
- CYP1A1 (cytochrome P450 family 1 subfamily A member 1)
- AURKC (aurora kinase C)
- PTPRD (protein tyrosine phosphatase receptor type D)
- RASL11B (RAS like family 11 member B)
- HEG1 (heart development protein with EGF like domains 1)
- ATP6V0A2 (ATPase H+ transporting V0 subunit a2)
- CAMK4 (calcium/calmodulin dependent protein kinase IV)
- MMP16 (matrix metallopeptidase 16)
- ZNF362 (zinc finger protein 362)
- BCL11B (BCL11 transcription factor B)
- ZCCHC14 (zinc finger CCHC-type containing 14)
- RIMS2 (regulating synaptic membrane exocytosis 2)
- RAPGEFL1 (Rap guanine nucleotide exchange factor like 1)
- CD2 (CD2 molecule)
- FZD10 (frizzled class receptor 10)
- SFI1 (SFI1 centrin binding protein)
- GLE1 (GLE1 RNA export mediator)
- FLT3LG (fms related receptor tyrosine kinase 3 ligand)
- PLA2G5 (phospholipase A2 group V)
- KCNMB1 (potassium calcium-activated channel subfamily M regulatory beta subunit 1)
- LOC157562
- PDE5A (phosphodiesterase 5A)
- PAX2 (paired box 2)
- SLC22A7 (solute carrier family 22 member 7)
- CD6 (CD6 molecule)
- WSB1 (WD repeat and SOCS box containing 1)
- CDHR2 (cadherin related family member 2)
- KCNC1 (potassium voltage-gated channel subfamily C member 1)
- SULT1E1 (sulfotransferase family 1E member 1)
- CYP3A5 (cytochrome P450 family 3 subfamily A member 5)
- SLC6A20 (solute carrier family 6 member 20)
- MIOS (meiosis regulator for oocyte development)
- BAZ2A (bromodomain adjacent to zinc finger domain 2A)
- AZGP1 (alpha-2-glycoprotein 1, zinc-binding)
- MTCP1 (mature T cell proliferation 1)
- ZNF407 (zinc finger protein 407)
- PCDHB17P (protocadherin beta 17 pseudogene)
- LAIR2 (leukocyte associated immunoglobulin like receptor 2)
- NTRK2 (neurotrophic receptor tyrosine kinase 2)
- PTPN22 (protein tyrosine phosphatase non-receptor type 22)
- HTR3A (5-hydroxytryptamine receptor 3A)
- C5AR1 (complement C5a receptor 1)
- CD47 (CD47 molecule)
- CYSLTR2 (cysteinyl leukotriene receptor 2)
- N4BP2L2 (NEDD4 binding protein 2 like 2)
- PBOV1 (prostate and breast cancer overexpressed 1)
- EDNRB (endothelin receptor type B)
- ZNF613 (zinc finger protein 613)
- APOF (apolipoprotein F)
- CASP10 (caspase 10)
- HGF (hepatocyte growth factor)
- KIF21B (kinesin family member 21B)
- TNFRSF11B (TNF receptor superfamily member 11b)
- SPARCL1 (SPARC like 1)
- SPRR1A (small proline rich protein 1A)
- DMP1 (dentin matrix acidic phosphoprotein 1)
- RTEL1 (regulator of telomere elongation helicase 1)
- HLA-DPA1 (major histocompatibility complex, class II, DP alpha 1)
- SLC24A1 (solute carrier family 24 member 1)
- RHCE (Rh blood group CcEe antigens)
- FSCN3 (fascin actin-bundling protein 3)
- EREG (epiregulin)
- OSBPL10 (oxysterol binding protein like 10)
- NEFM (neurofilament medium chain)
- ZNF609 (zinc finger protein 609)
- NTNG1 (netrin G1)
- GJA8 (gap junction protein alpha 8)
- ITGA7 (integrin subunit alpha 7)
- ZNF688 (zinc finger protein 688)
- ELN (elastin)
- MTHFR (methylenetetrahydrofolate reductase)
- PKP1 (plakophilin 1)

Decreased expression (97):
ZNF446, TRPV6, XRCC3, SLC18A2, GAB2, MAP3K7CL, EDAR, ASPSCR1, CNGB3, H3C3, SLC16A6, STK16, CXCL3, MOCS3, XAB2, SLC22A5, MBTPS2, TUBA3C, SAYSD1, TTLL1, KCNS1, LYRM9, UNC93B1, CHRDL1, BTF3P11,
IFIT3, SCEL, LRIG2, SIX3, NOL10, TMEM209, VGF, CD70, LOC257152, TOM1, MAGEH1, ACADSB, SECTM1, NOL12, LIPG, MNX1, HOMER2, HOXA1, PARP3, ZNF428, THBS3, DENND2B, XRCC1, SYNPO, TMEM121,
TAGLN, EDIL3, HSF2BP, MRM1, MMP3, TTN, KRT20, OSR2, LMTK1, ZNF141, LMCD1, ZNF747, PRICKLE3, RPRM, PPP1R2C, CNIH3, ELP6, TLR2, KIRREL1, VEGFB, ACADS, TRAF2, OVGP1, NOD1, HOOK1,
SENP7, TNFSF9, SPTBN2, KLF3, TSKU, CNNM4, SIRT2, STAG3L4, TADA2A, LY6G6C, TXK, FBXW7, PRSS22, ITK, ALPK1, H1-3, GINS4, ZNF768, CLDN1, SPACA9, CST1, ZNF675
